Gene list: Vitamin K4_CFPAC-1
Species: Homo sapiens
Database: Harmonizome dataset Tahoe Therapeutics Tahoe 100M Perturbation Atlas
Description: Vitamin K4 perturbation in CFPAC-1 cell line (Tahoe Therapeutics)
Set type: drug perturbation
Association: gene-drug perturbation associations by differential expression of gene following drug perturbation
Measurement: gene expression by RNA-seq

Increased expression (100):
- VEGFA (vascular endothelial growth factor A)
- SAMD4A (sterile alpha motif domain containing 4A)
- CCNL1 (cyclin L1)
- APLP2 (amyloid beta precursor like protein 2)
- PPP1R15A (protein phosphatase 1 regulatory subunit 15A)
- TGM2 (transglutaminase 2)
- POTEF (POTE ankyrin domain family member F)
- BRD2 (bromodomain containing 2)
- HNRNPA1 (heterogeneous nuclear ribonucleoprotein A1)
- HSP90AB1 (heat shock protein 90 alpha family class B member 1)
- MYH9 (myosin heavy chain 9)
- ZSWIM6 (zinc finger SWIM-type containing 6)
- NABP1 (nucleic acid binding protein 1)
- MCL1 (MCL1 apoptosis regulator, BCL2 family member)
- HIVEP2 (HIVEP zinc finger 2)
- DST (dystonin)
- HNRNPC (heterogeneous nuclear ribonucleoprotein C)
- GLS2 (glutaminase 2)
- DCBLD2 (discoidin, CUB and LCCL domain containing 2)
- ADAM9 (ADAM metallopeptidase domain 9)
- INTS6 (integrator complex subunit 6)
- TPM3 (tropomyosin 3)
- NOTCH2 (notch receptor 2)
- NEDD4L (NEDD4 like E3 ubiquitin protein ligase)
- VMP1 (vacuole membrane protein 1)
- RUNX1 (RUNX family transcription factor 1)
- UBASH3B (ubiquitin associated and SH3 domain containing B)
- RASAL2 (RAS protein activator like 2)
- GBE1 (1,4-alpha-glucan branching enzyme 1)
- SEPTIN9 (septin 9)
- CATSPERB (catsper channel auxiliary subunit beta)
- MSN (moesin)
- MAML2 (mastermind like transcriptional coactivator 2)
- HDAC9 (histone deacetylase 9)
- HERC4 (HECT and RLD domain containing E3 ubiquitin protein ligase 4)
- EEF1G (eukaryotic translation elongation factor 1 gamma)
- HNRNPDL (heterogeneous nuclear ribonucleoprotein D like)
- FOSL2 (FOS like 2, AP-1 transcription factor subunit)
- PCBP2 (poly(rC) binding protein 2)
- HNRNPA3 (heterogeneous nuclear ribonucleoprotein A3)
- NFE2L1 (NFE2 like bZIP transcription factor 1)
- BCL2L1 (BCL2 like 1)
- PICALM (phosphatidylinositol binding clathrin assembly protein)
- SFPQ (splicing factor proline and glutamine rich)
- RPL3 (ribosomal protein L3)
- GPATCH2L (G-patch domain containing 2 like)
- RAD51B (RAD51 paralog B)
- TRIO (trio Rho guanine nucleotide exchange factor)
- ADAM32 (ADAM metallopeptidase domain 32)
- SLC2A1 (solute carrier family 2 member 1)
- TBC1D8 (TBC1 domain family member 8)
- EIF5 (eukaryotic translation initiation factor 5)
- PNN (pinin, desmosome associated protein)
- SLCO4A1 (solute carrier organic anion transporter family member 4A1)
- LCOR (ligand dependent nuclear receptor corepressor)
- TJP1 (tight junction protein 1)
- AGRN (agrin)
- KDM6A (lysine demethylase 6A)
- HDGF (heparin binding growth factor)
- PRELID2 (PRELI domain containing 2)
- ANXA1 (annexin A1)
- GAREM1 (GRB2 associated regulator of MAPK1 subtype 1)
- DIAPH1 (diaphanous related formin 1)
- CNOT1 (CCR4-NOT transcription complex subunit 1)
- HKDC1 (hexokinase domain containing 1)
- STC2 (stanniocalcin 2)
- ABL2 (ABL proto-oncogene 2, non-receptor tyrosine kinase)
- ARIH1 (ariadne RBR E3 ubiquitin protein ligase 1)
- EIF4G1 (eukaryotic translation initiation factor 4 gamma 1)
- CRIM1 (cysteine rich transmembrane BMP regulator 1)
- LRBA (LPS responsive beige-like anchor protein)
- NPM1 (nucleophosmin 1)
- BCL9L (BCL9 like)
- BICC1 (BicC family RNA binding protein 1)
- PDLIM5 (PDZ and LIM domain 5)
- DNAJC5 (DnaJ heat shock protein family (Hsp40) member C5)
- CAPRIN2 (caprin family member 2)
- EEF2 (eukaryotic translation elongation factor 2)
- TPM1 (tropomyosin 1)
- TUFT1 (tuftelin 1)
- NTN4 (netrin 4)
- NCEH1 (neutral cholesterol ester hydrolase 1)
- TRIP12 (thyroid hormone receptor interactor 12)
- ANKRD1 (ankyrin repeat domain 1)
- SVIL (supervillin)
- PCNX4 (pecanex 4)
- DUOX2 (dual oxidase 2)
- MBD5 (methyl-CpG binding domain protein 5)
- YWHAG (tyrosine 3-monooxygenase/tryptophan 5-monooxygenase activation protein gamma)
- EGR1 (early growth response 1)
- WWTR1 (WW domain containing transcription regulator 1)
- HUWE1 (HECT, UBA and WWE domain containing E3 ubiquitin protein ligase 1)
- HNRNPA2B1 (heterogeneous nuclear ribonucleoprotein A2/B1)
- NRIP1 (nuclear receptor interacting protein 1)
- NFKBIA (NFKB inhibitor alpha)
- NCOR2 (nuclear receptor corepressor 2)
- EXOC6B (exocyst complex component 6B)
- PAPOLA (poly(A) polymerase alpha)
- GPHN (gephyrin)
- ACTN1 (actinin alpha 1)

Decreased expression (100):
ERO1A, GAPDH, MMP7, LAMB3, TMSB10, HLA-B, PTMA, NAMPT, TPT1, ATP1B1, CP, KRT19, APOL1, NDRG1, TM4SF1, S100A6, PGK1, SEMA4B, MT2A, HSP90B1, NPEPPS, HSPA5, ACTG1, SCD, WSB1,
HIF1A, VIM, SLC38A1, ANXA2, LAMC2, CD55, UBC, KLF6, AHNAK, S100A10, COXFA4L3, IGFBP3, ITGB1, ISG15, RPLP1, IFI27, CSTB, ESYT2, F3, RRBP1, HLA-A, RPL35A, LOC112694756, SERPINB1, ENO1,
HLA-E, EIF1, IER3, RPS8, PDIA3, TMSB4X, GCC2, RAB1A, SPATS2L, MT1X, RPL34, PLAT, WDR45B, KLF5, RPS24, YWHAZ, LAMA4, GNAS, PLAUR, ZMYND8, CD2AP, ARL6IP1, KDM3A, BZW1, RPL11,
AHNAK2, ARPC2, RPS21, IFI16, DSG2, FAM162A, RPS29, LMNA, TPM4, IFITM1, KPNB1, FUT8, SPAG9, MAP1LC3B, KDM5B, VDAC1, ADAM28, RPL19, RPS27A, LCN2, PARP14, ELL2, PARD3, FAM13A, ERC2
